# BRD-A07780951_-666_HA1E_6.0_h_10.0_um

Organism: Homo sapiens
Source: Harmonizome dataset LINCS L1000 CMAP Signatures of Differentially Expressed Genes for Small Molecules
Set type: small molecule perturbation
Association: gene-small molecule associations by differential expression of gene following small molecule perturbation
Measurement: gene expression by L1000 assay

Increased expression (25):
- 1060P11.3
- ACTG2 (actin gamma 2, smooth muscle)
- COL3A1 (collagen type III alpha 1 chain)
- CRABP2 (cellular retinoic acid binding protein 2)
- CSRP1 (cysteine and glycine rich protein 1)
- DCN (decorin)
- DIPK1A (divergent protein kinase domain 1A)
- DPYSL3 (dihydropyrimidinase like 3)
- DST (dystonin)
- FBXL12 (F-box and leucine rich repeat protein 12)
- FST (follistatin)
- GREM1 (gremlin 1, DAN family BMP antagonist)
- HSD17B11 (hydroxysteroid 17-beta dehydrogenase 11)
- HSPA1A (heat shock protein family A (Hsp70) member 1A)
- LPAR2 (lysophosphatidic acid receptor 2)
- PDGFRA (platelet derived growth factor receptor alpha)
- S100A8 (S100 calcium binding protein A8)
- SDC1 (syndecan 1)
- SFRP1 (secreted frizzled related protein 1)
- SHB (SH2 domain containing adaptor protein B)
- STON1 (stonin 1)
- TDO2 (tryptophan 2,3-dioxygenase)
- TDP2 (tyrosyl-DNA phosphodiesterase 2)
- TRIB3 (tribbles pseudokinase 3)
- TRIM2 (tripartite motif containing 2)

Decreased expression (15):
- TCN1 (transcobalamin 1)
- SLC16A7 (solute carrier family 16 member 7)
- BZW2 (basic leucine zipper and W2 domains 2)
- AKR1B1 (aldo-keto reductase family 1 member B)
- FABP7 (fatty acid binding protein 7)
- PLAAT3 (phospholipase A and acyltransferase 3)
- F3 (coagulation factor III, tissue factor)
- UGCG (UDP-glucose ceramide glucosyltransferase)
- DKK1 (dickkopf Wnt signaling pathway inhibitor 1)
- LYPLA1 (lysophospholipase 1)
- COL9A3 (collagen type IX alpha 3 chain)
- AIM2 (absent in melanoma 2)
- CXCL8 (C-X-C motif chemokine ligand 8)
- RASA1 (RAS p21 protein activator 1)
- TGFBR2 (transforming growth factor beta receptor 2)
